Organism: Homo sapiens
Source: Harmonizome dataset NIBR DRUG-seq U2OS MoA Box Gene Expression Profiles
Set type: drug perturbation
Association: gene-drug perturbation associations by differential expression of gene following drug perturbation
Measurement: gene expression by RNA-seq

Increased expression (121):
RPL28, RPL18, C19orf33, RPS19, TIMP1, RPL13A, RPS14, MRPL13, RPS18, MZT2B, RPL38, RPS5, RPL18A, RPS15, C12orf57, TAGLN, RPLP2, RPL37A, MZT2A, RPLP1, FAU, RPS9, LAMTOR4, SERF2, COX6B1,
RPS11, RPS3, KRT17, C5orf46, LGALS1, GSTP1, RPS10, PHPT1, MT1E, UBA52, RPL37, MT2A, RPL15, RPL8, RPS27, ELOB, RPL35A, RPL36, NDUFB7, CST3, OST4, COX5B, ROMO1, NNMT, HCFC1R1,
RPL19, ATP5MC2, RPS16, NENF, RPL32, FAAP20, LY6E, COX8A, GPX4, DMD, TMEM256, IFI27L2, SCAND1, DNPH1, CISD3, RPSA, SSR4, S100A2, NDUFA13, VPS28, ABTB1, RPS21, RPL41, ZNF90, MFGE8,
PCOLCE, MYL9, S100A6, GSDMD, ACAP1, NDUFA3, TSTD1, CCT7, NDUFAF3, IL18, SF3B5, RPS29, IER3, ALKBH7, S100A9, RPL35, TNNI3, ETHE1, METRN, RACK1, RABAC1, TAF10, CNTNAP5, DPM3, RPS2,
TMSB10, METTL26, UQCR11, POLR2L, NDUFA11, BLOC1S1, ERGIC3, FIS1, FAM89B, MCRIP1, RPL7A, TMEM258, RPL39, MXD4, MRPL14, MDH2, NF2, ZNHIT1, UBC, CIAO2B, TXNRD2

Decreased expression (63):
- DDIT4 (DNA damage inducible transcript 4)
- PGK1 (phosphoglycerate kinase 1)
- RBM3 (RNA binding motif protein 3)
- MTHFD2 (methylenetetrahydrofolate dehydrogenase (NADP+ dependent) 2, methenyltetrahydrofolate cyclohydrolase)
- JPT1 (Jupiter microtubule associated homolog 1)
- COTL1 (coactosin like F-actin binding protein 1)
- EBNA1BP2 (EBNA1 binding protein 2)
- HNRNPA2B1 (heterogeneous nuclear ribonucleoprotein A2/B1)
- YBX1 (Y-box binding protein 1)
- KPNB1 (karyopherin subunit beta 1)
- TARDBP (TAR DNA binding protein)
- SCD (stearoyl-CoA desaturase)
- RAN (RAN, member RAS oncogene family)
- MAGEA1 (MAGE family member A1)
- GNB1 (G protein subunit beta 1)
- KRT10 (keratin 10)
- USP1 (ubiquitin specific peptidase 1)
- NEFL (neurofilament light chain)
- WRNIP1 (WRN helicase interacting protein 1)
- DNAJC5 (DnaJ heat shock protein family (Hsp40) member C5)
- RAB7A (RAB7A, member RAS oncogene family)
- SLC2A1 (solute carrier family 2 member 1)
- XPO1 (exportin 1)
- DHRS2 (dehydrogenase/reductase 2)
- LRRC37B (leucine rich repeat containing 37B)
- SRFBP1 (serum response factor binding protein 1)
- ZFR (zinc finger RNA binding protein)
- UBAP2 (ubiquitin associated protein 2)
- SLC25A21 (solute carrier family 25 member 21)
- EWSR1 (EWS RNA binding protein 1)
- SMIM10L1 (small integral membrane protein 10 like 1)
- CBX1 (chromobox 1)
- TOR1B (torsin family 1 member B)
- TOR1AIP1 (torsin 1A interacting protein 1)
- SRSF9 (serine and arginine rich splicing factor 9)
- TMSB4X (thymosin beta 4 X-linked)
- PSMD2 (proteasome 26S subunit ubiquitin receptor, non-ATPase 2)
- RXYLT1 (ribitol xylosyltransferase 1)
- TRIP12 (thyroid hormone receptor interactor 12)
- MAGEA4 (MAGE family member A4)
- RBM15B (RNA binding motif protein 15B)
- ETF1 (eukaryotic translation termination factor 1)
- TAF9 (TATA-box binding protein associated factor 9)
- PDCD11 (programmed cell death 11)
- ADO (2-aminoethanethiol dioxygenase)
- ARID1A (AT-rich interaction domain 1A)
- EIF4G2 (eukaryotic translation initiation factor 4 gamma 2)
- MAP1B (microtubule associated protein 1B)
- TAF7 (TATA-box binding protein associated factor 7)
- ARHGAP17 (Rho GTPase activating protein 17)
- ZCCHC3 (zinc finger CCHC-type containing 3)
- SRSF2 (serine and arginine rich splicing factor 2)
- ANP32B (acidic nuclear phosphoprotein 32 family member B)
- CIAO2A (cytosolic iron-sulfur assembly component 2A)
- ACO1 (aconitase 1)
- MSH5 (mutS homolog 5)
- SMARCA5 (SNF2 related chromatin remodeling ATPase 5)
- TMED10 (transmembrane p24 trafficking protein 10)
- RRM2 (ribonucleotide reductase regulatory subunit M2)
- ABCE1 (ATP binding cassette subfamily E member 1)
- PDPK1 (3-phosphoinositide dependent protein kinase 1)
- MCM3 (minichromosome maintenance complex component 3)
- NDUFS1 (NADH:ubiquinone oxidoreductase core subunit S1)

Set: AF-67-LZ82_1uM
Dose=1uM, 5-(2,6-Dimorpholin-4-ylpyrimidin-4-yl)pyrimidine-2,4-diamine, Phosphatidylinositol 3-Kinase alpha (PI3Kalpha) Inhibitors targeting PIK3CA (Novartis, 59507839)
Link: https://pubchem.ncbi.nlm.nih.gov/compound/59507839
